Gene list: Simotinib_SW 1271
Species: Homo sapiens
Database: Harmonizome dataset Tahoe Therapeutics Tahoe 100M Perturbation Atlas
Description: Simotinib perturbation in SW 1271 cell line (Tahoe Therapeutics)
Set type: drug perturbation
Association: gene-drug perturbation associations by differential expression of gene following drug perturbation
Measurement: gene expression by RNA-seq

Increased expression (100):
- GAPDH (glyceraldehyde-3-phosphate dehydrogenase)
- PABPC1 (poly(A) binding protein cytoplasmic 1)
- HSP90B1 (heat shock protein 90 beta family member 1)
- SET (SET nuclear proto-oncogene)
- HSP90AA1 (heat shock protein 90 alpha family class A member 1)
- SLC2A3 (solute carrier family 2 member 3)
- BIRC6 (baculoviral IAP repeat containing 6)
- GOLGA4 (golgin A4)
- RORA (RAR related orphan receptor A)
- FMNL2 (formin like 2)
- NUP58 (nucleoporin 58)
- PCBP2 (poly(rC) binding protein 2)
- PRKD1 (protein kinase D1)
- YAP1 (Yes1 associated transcriptional regulator)
- NIPBL (NIPBL cohesin loading factor)
- GNAS (GNAS complex locus)
- GLS2 (glutaminase 2)
- SMYD3 (SET and MYND domain containing 3)
- RPS20 (ribosomal protein S20)
- RBM39 (RNA binding motif protein 39)
- GPATCH2L (G-patch domain containing 2 like)
- BRD2 (bromodomain containing 2)
- UBE2K (ubiquitin conjugating enzyme E2 K)
- TOP1 (DNA topoisomerase I)
- ZFAND6 (zinc finger AN1-type containing 6)
- NGLY1 (N-glycanase 1)
- NPTN (neuroplastin)
- TNPO1 (transportin 1)
- ARIH1 (ariadne RBR E3 ubiquitin protein ligase 1)
- TMBIM6 (transmembrane BAX inhibitor motif containing 6)
- EIF4G2 (eukaryotic translation initiation factor 4 gamma 2)
- IARS1 (isoleucyl-tRNA synthetase 1)
- SF3B1 (splicing factor 3b subunit 1)
- CDCP1 (CUB domain containing protein 1)
- HJURP (Holliday junction recognition protein)
- SNRNP200 (small nuclear ribonucleoprotein U5 subunit 200)
- TRPC4AP (transient receptor potential cation channel subfamily C member 4 associated protein)
- ITGB1 (integrin subunit beta 1)
- NFE2L2 (NFE2 like bZIP transcription factor 2)
- NKTR (natural killer cell triggering receptor)
- TBC1D15 (TBC1 domain family member 15)
- HMMR (hyaluronan mediated motility receptor)
- CRIM1 (cysteine rich transmembrane BMP regulator 1)
- RPLP1 (ribosomal protein lateral stalk subunit P1)
- ABL2 (ABL proto-oncogene 2, non-receptor tyrosine kinase)
- UGCG (UDP-glucose ceramide glucosyltransferase)
- SYNGAP1 (synaptic Ras GTPase activating protein 1)
- CCNH (cyclin H)
- BAZ1A (bromodomain adjacent to zinc finger domain 1A)
- PUM2 (pumilio RNA binding family member 2)
- HM13 (histocompatibility minor 13)
- PITPNC1 (phosphatidylinositol transfer protein cytoplasmic 1)
- NPM1 (nucleophosmin 1)
- PRELID2 (PRELI domain containing 2)
- TLK1 (tousled like kinase 1)
- XRN2 (5'-3' exoribonuclease 2)
- PRP4K (pre-mRNA processing factor kinase PRP4K)
- TOP2B (DNA topoisomerase II beta)
- ZBTB10 (zinc finger and BTB domain containing 10)
- YWHAG (tyrosine 3-monooxygenase/tryptophan 5-monooxygenase activation protein gamma)
- PRKCA (protein kinase C alpha)
- RPL4 (ribosomal protein L4)
- PKM (pyruvate kinase M1/2)
- LHFPL6 (LHFPL tetraspan subfamily member 6)
- ATXN1 (ataxin 1)
- RPL23 (ribosomal protein L23)
- VPS13B (vacuolar protein sorting 13 homolog B)
- ENO1 (enolase 1)
- ATP13A3 (ATPase 13A3)
- AP2B1 (adaptor related protein complex 2 subunit beta 1)
- HIF1A (hypoxia inducible factor 1 subunit alpha)
- PEAK1 (pseudopodium enriched atypical kinase 1)
- HNRNPC (heterogeneous nuclear ribonucleoprotein C)
- BUB1 (BUB1 mitotic checkpoint serine/threonine kinase)
- ANKRD36 (ankyrin repeat domain 36)
- GOLGB1 (golgin B1)
- YLPM1 (YLP motif containing 1)
- SMAP1 (small ArfGAP 1)
- BZW1 (basic leucine zipper and W2 domains 1)
- SREK1 (splicing regulatory glutamic acid and lysine rich protein 1)
- SYNE2 (spectrin repeat containing nuclear envelope protein 2)
- TENT2 (terminal nucleotidyltransferase 2)
- YWHAZ (tyrosine 3-monooxygenase/tryptophan 5-monooxygenase activation protein zeta)
- PPP2CA (protein phosphatase 2 catalytic subunit alpha)
- SRP54 (signal recognition particle 54)
- RPS3 (ribosomal protein S3)
- NAP1L1 (nucleosome assembly protein 1 like 1)
- RBM5 (RNA binding motif protein 5)
- AKAP12 (A-kinase anchoring protein 12)
- NBAS (NBAS subunit of NRZ tethering complex)
- RAB7A (RAB7A, member RAS oncogene family)
- COLEC11 (collectin subfamily member 11)
- PDE4D (phosphodiesterase 4D)
- PTGES3 (prostaglandin E synthase 3)
- TRA2A (transformer 2 alpha homolog)
- LDHB (lactate dehydrogenase B)
- NOP58 (NOP58 ribonucleoprotein)
- PPP3R1 (protein phosphatase 3 regulatory subunit B, alpha)
- SEC23A (SEC23 homolog A, COPII component)
- RPN2 (ribophorin II)

Decreased expression (100):
IGFBP3, PTMA, ZC3HAV1, CD44, PHLDB2, BRAF, FTH1, LPP, SRGAP1, IGF2, NF1, SEMA3A, P4HA1, SOD2, DERA, RIGI, GPATCH8, HILPDA, FLNB, CLIP1, PRRC2C, AKAP13, HMGA2, MAP4K4, SH3KBP1,
PPFIBP1, IQGAP1, MYO9B, SDC4, TTC17, CUX1, LDHA, ESYT2, MAP3K20, RNF213, UTRN, TMEM158, RABGEF1, ZSWIM6, GPC6, CAPRIN2, IFIH1, CSPP1, SIPA1L3, LMO7, SLC36A4, DARS1, FAM193A, NAV3, MACF1,
FRMD6, TXNRD1, ARPC3, ANKRD11, SPG7, RIN2, SERPINE1, INTS6, SEC31A, DENND5B, PDS5A, RAD50, GCC2, AP3D1, NBR1, HDAC9, GOLGA3, STXBP5, GOSR2, PACS1, EIF2AK2, CDK12, AXL, SERPINB6, PMAIP1,
DZIP1, KLC1, CEP290, TTLL10, PHIP, HDAC4, TTC28, RAI14, ATM, NAMPT, NXN, ETS1, RAB2A, UBE2H, PRKN, ZRANB3, SEMA4B, NCOR1, DNAJC21, CDK8, CRK, HNRNPU, TRAPPC9, FAM222B, SBNO1
